Scd1 KO mouse GSE24243 sample 73
Mus musculus, Enrichr library Gene Perturbations from GEO

Study: GSE24243
Set type: genes differentially expressed after knockdown, knockout, mutation or overexpression of the named gene
Resource: http://www.ncbi.nlm.nih.gov/geo/

Up-regulated or higher (281):
Bok, Cpa4, Mfge8, Reep5, Snx3, Litaf, Ctsb, Mpeg1, Csnk2b, Spp1, Csrp1, Pfn1, Psapl1, Srsf5, Pmepa1, Lsm4, Ifi30, Psmb2, St14, Slc39a2, Spink5, Ctsa, S100a11, Erdr1x, Gm6788,
Gsdma, Cotl1, Rnf39, Krt17, Lgals3, Cpxm1, Lgmn, Igha, Pkp1, Rpl7a, Lad1, Neat1, Rab25, Gpx1, Calm1, Coxfa4l3, Pabpc1, Ckmt1, Ppia, Acp3, Postn, Hspb1, Iffo2, Apoe, Klk6,
Nrarp, Hspa1b, Atp6v0c, Sprr1a, Tubb5, Atp6v1c2, Cdc42bpg, BC094435, Lcn2, Myh9, C1qtnf12, Cnn2, Ccl27al, Klk7, Crct1, Ppp1ca, Prss22, Rpl4, Cnfn, Slpi, Tnc, Krt79, Egln3, Npy, Gja1,
Hp, Krt80, H2az1, Ier3, Wfdc18, Ptma, Spint2, Acta2, Slc2a1, LOC100503055, Hmga1b, Mt2, Trim29, Klk8, Alox12e, Sprr2a2, Sfn, Capg, Crabp2, S100a6, Fabp5, Krt1, Chi3l1, Mapk3, Sprr2a1,
Epcam, Klc3, Dynll1, Sprr5, Myl12a, Col6a3, Prdx1, Cyba, Actn4, Slc3a2, Mmp3, Prr13, Pabpn1, Lce1d, Mgp, Slc38a5, Nherf1, Gm10709, Cdkn1a, Klk5, Gm12508, Dsp, Dnase1l2, Adgrg1, Krt6b,
Hopx, Eif5a, Cdc42ep4, Myadm, Gjb2, Krt6a, Rps8, Cdh1, Srgn, S100a8, Ier2, H2ac23, Gltp, Ank, AI195381, Cpe, Dusp6, Trp53inp2, Pld3, Golga7, Eef1a1, Perp, Igkv6-23, Sult2b1, Eno1b,
Myl6, Sgk1, Tagln2, Bbln, Cep170b, Eif4a1, Thbs1, Ahcy, Rpl6, Pla2g2f, Arpc4, Calml3, Stfa3, Rbp1, Cst6, Cebpb, Tmbim6, Cxcl14, Cd9, Cxcl16, Rps3a1, Efhd2, Egr1, Gm5526, Col18a1,
Niban2, Lyz2, Krt16, Atp12a, Tuba4a, Actg1, Anxa9, Mmp12, Vdac2, Dapk2, Tmsb4x, Defb1, Sprr2h, Lypd3, Actb, Actn1, Lce1i, Dstn, Rpl17-ps10, Rab15, Gpx2, Pdlim4, S100a9, Krt14, Cfl1,
Rpl36al, Cxcl12, Midn, Bgn, Ptgr1, Cldn4, Atp1b3, Eif6, Rpl28, Pinlyp, LOC100504949, Fxyd3, Timp1, Lce3f, Mapk13, Ly6d, Rps6-ps4, Ly6g6c, Pdzrn3, BC100530, Gjb4, Ccn2, Krt5, Sh3bgrl3, Zap70,
Plet1, Prss27, Ucp2, Saa3, Ctsl, Fat1, Glul, Ctss, Tnfrsf12a, Rpl3, Endou, Tmem40, Il18, Lgals7, Atp1a1, Atox1, Lrrc15, Clu, Cox6a1, Itgb2, Dusp14, Cstb, Atp6v0e, Tpm4, Defb6,
Ctsd, Cdcp1, S100a16, Egr2, Clic4, Bglap2, GM3601, Txn1, Teddm3, Igsf8, Cdk2ap1, Vcp, Tagln, S100a14, Myo18a, B2m, Aldh3b2, Ppif, Pcdh1, Psca, LOC100044627, Lce1h, Calm4, Slc6a8, Slurp1,
Sdc1, Serinc2, Sprr1b, Ubald2, Asprv1, Zfp36

Down-regulated or lower (319):
Fmc1, Ldb3, Cbr2, Ndufa2, Serpinb6a, Pfkm, Mrps34, Tmem160, Copz2, Mmp2, Csrp3, Ccdc80, Atp5f1e, Eno3, Cox6a2, Cpz, Serf2, Prxl2b, Sgca, Fasn, Serpinh1, Actn3, Cox8b, Cisd1, Pcolce2,
Pam16, Rpl11, Thrsp, Rabac1, Acta1, Mcrip2, Wfdc21, Arsi, Cfap57, Krt15, Nme2, Kazald1, Ndufa3, Chchd2, Slc25a4, Ndufb11, Ecm1, Gm94, Ahnak2, Ndufa7, Marveld1, Gapdh, Tsc22d3, Tmem223, Selenow,
Mup7, Coa3, Gstt1, Serping1, Bckdha, Pnpla5, Clec3b, Ryr1, Mrpl12, Cysrt1, Hcfc1r1, Oas1f, Ifi35, Cd209f, Macrod1, Loricrin, Cd74, Chchd10, Cyc1, Ccl8, Tnnc2, Selenop, Mpnd, Ckm, Romo1,
Ndufs7, Apobec2, Selenom, Cox14, Snta1, Aebp1, Naxe, Mustn1, Ifi27l2a, Mrps24, Trappc2l, Col1a1, Dpep1, Shisa4, Tnnt3, Sulf2, Mien1, Klhl40, Tgfbi, Rpl3l, Qdpr, Plin4, Slc38a10, Cav3, Fitm1,
Trim63, Gm10269, Pygm, C4b, Park7, H2-Aa, Clec10a, H19, Fcrl2, C1qa, Tpi1, Myoz1, Phlda3, Tuba1b, Mt4, Atraid, Id3, Cox7a1, Atf5, Gpx3, Gm12481, Cox4i1, Lgals1, Fkbp9, Hexa,
Adamts2, Gpha2, Hrc, Adh1, Pebp1, Myh1, Adss1, Ndufa13, Adipoq, Folr2, Pink1, Ctsk, Mtln, Tuba1a, Tmem109, Gm10293, Atp2a1, Ptp4a3, Elovl5, Bscl2, Casq1, Ccl21a, Ly6a, Il1r2, Clec11a,
Cd248, Plac9, Atp5mf, C1qtnf6, Ndufs2, Sdhb, Actn2, Mgll, Ndufv1, Aamdc, Ndufb8, Inmt, Selenbp1, Tppp3, Ppp1r27, Kplce, Crispld2, Srebf1, Nenf, Cd34, C1qc, Tesc, Mybpc2, Serpinf1, Cyp2e1,
Snrpd2, Gmpr, Pvalb, Ndufs8, Myom1, Gjb5, Hspb6, Gatd3a, Mdh2, Urah, Adig, Nbl1, Ndufc1, P4ha2, Snhg8, Ndufb2, Tmed3, Dbp, Dcaf11, Ccn5, Tmem164, Plaat3, Hspb8, Plekhf1, Col3a1,
Smpx, Uqcrc1, Uqcr10, Lce1a2, H2ac18, Fxyd1, Hspb2, Pcolce, Tcap, Serpinb6e, Igfbp5, Cfd, Mgst3, Rtn2, Akr1b1, Cisd3, Ckmt2, Ndufb10, Dgat2, Uqcr11, Dgcr6, Timm13, Retn, Jsrp1, Krt77,
Fam25a, Dpt, S100a4, Lamb2, H2-Eb1, Ackr3, Endog, Col1a2, Tmem205, Mmp23, Lce1m, Emc10, Des, Mrpl23, Oaz1-ps, Trim54, Pmp22, Cyp2f2, Plpp3, Ak1, Paqr7, Ndufb4c, Pltp, Fhl1, Ech1,
Etfb, Igfbp6, Tnni2, Pi16, Tnxb, Cox6c, Ppp1r3c, Oas1a, Use1, Eef1a2, Cox7a2, Alpk3, Entpd2, Gpx4, Ctdsp1, Mb, C1qb, Rps19, Ca3, Fcna, Psmb10, Plac8, Cers5, Ndufb7, Tspan4,
Mrps16, Tmod4, Mpz, Timp2, Gas6, Rps15, Srl, Scd1, Rpl27a, Fcgrt, Hhatl, Smdt1, Cst3, Ndufb9, Atp5mc1, Aldoa, Ly6c1, Ldha, Rps18-ps6, Pgam2, Gm5805, Vkorc1, Mylpf, Rcn3, Itgb1bp2,
Wfdc3, Agpat4, Rex1bd, Oaz1, Myh4, Myl1, Neu2, Morf4l1-ps1, Retnla, S100a13, Sparc, Ndufs3, Ndufv3, Gsn, Smoc2, Rps27rt, 2410006H16Rik, Grcc10, H2-Ab1
